# Genes Up-Regulated In Expression In Striatum Of 5 Mon R6/2 HD Mice GSE26317

Organism: Mus musculus
Source: Enrichr library HDSigDB Mouse 2021
Set type: gene signatures collected for Huntington's disease research
Resource: https://www.hdinhd.org/

Genes (172):
Abca7, Abcb4, Acy3, Adat2, Afmid, Ankrd29, Antkmt, Appbp2, Asl, Blm, Bmi1, Cbx8, Ccdc9, Cd200, Cd99l2, Cdkn2b, Cemip2, Chl1, Commd7, Cox16, Crybb3, Cul4a, Dctn1, Dcx, Ddx19b,
Dleu7, Dnajc18, Dtx3l, Dusp16, Dusp23, E2f2, Echdc2, Ehd4, Eif2ak2, En2, Enah, Faf1, Fam76b, Fbl, Fgf10, Fignl1, Fkbp14, Flot1, Flywch2, Gale, Gbp2b, Glra2, Gnb1, Gng4, Gpr22,
Gpr45, Gpr85, Gprasp2, Hap1, Has1, Hcn3, Hdac1, Hexim1, Hira, Hoxc6, Hoxd8, Hpgd, Hyal2, Ifit3, Ifngr2, Il13ra1, Insyn2b, Irf2, Irf9, Irgq, Irx5, Kank1, Kazald1, Kif1a, Kif1b,
Kif26b, Klf3, Klhl35, Kmt5b, Lancl2, Lrrn3, Lrsam1, Ly6h, Maneal, Mapkapk2, Marcks, Matn1, Mfsd6, Mgarp, Mia3, Mkln1, Msrb2, Mthfsd, N4bp2l1, Nagk, Nasp, Nif3l1, Nkx2-3, Nkx6-1, Nup93,
Pafah1b3, Parp9, Pcdh19, Pcdh20, Pcdhb19, Pcdhb3, Pcdhb7, Pcsk7, Pds5b, Pid1, Plcg2, Plekhs1, Pmm2, Pnma3, Polr3k, Pop4, Ppp1r3f, Ppp6c, Prim2, Psmb10, Psme1, Pus3, Rab32, Rab9b, Rbfox2,
Rbm11, Rcan3, Rdx, Rfc3, Rhno1, Rhoj, Rprm, Rsad2, Samd14, Samd9l, Scn3b, Sfmbt2, Sgf29, Sh3yl1, Slc35e3, Slc66a1, Slc67a2, Slitrk3, Smim24, Smoc1, Smyd2, Sp4, Stat1, Stat6, Stmn2,
Strip1, Tapt1, Tax1bp3, Tgfb1i1, Tmem200a, Tnfrsf11b, Tnnt2, Trhr, Trim26, Trpc7, Tspan6, Tsr2, Tubd1, Txndc9, Usp18, Vsig2, Vwa5b2, Wdfy3, Wt1, Wtip, Zfp30, Znhit2

Study: GSE26317
